Gene list: GSE197850 4 V 3 GLUCAGON HUMAN (part 1 of 2)
Species: Homo sapiens
Database: Enrichr library RummaGEO DrugPerturbations 2025
Study: GSE197850
Set type: genes differentially expressed after treatment with a drug or compound
Resource: https://rummageo.com/

Up-regulated or higher (1606):
ZDHHC21, LRIF1, DNAAF3, SPCS2, ADAT2, PALM2AKAP2, MRPS30, CCDC50, LUZP1, ARHGAP12, FZD8, MRC2, MTR, CALU, CRYAB, ELP3, STAC3, PKN2, REEP2, SERPINB7, ANKIB1, TXNDC11, PSD3, KCTD9, TOX2,
DDX50, SLC25A30, POMGNT1, ENTHD1, TENT5B, DDX47, BRIP1, POSTN, SETBP1, UBA2, SLC25A25, DUOXA2, PNO1, CYP1A1, TLK1, DCLRE1A, SLC4A4, TMEM179B, TMEM144, CDIN1, ITSN2, CLIP4, PLCG1, RBMS1, EGLN3,
WDR7, EXOC2, NOLC1, PKNOX1, EIF3A, LTN1, ASPNAT, RRAD, CPOX, AIFM2, CASQ2, STRIP2, THG1L, SORD, KIF5B, SLC11A2, IPO7, PADI2, VAPB, NR4A3, TM9SF4, BACE1, MFN2, RANBP2, HDAC2,
DERA, CTNNA2, RAI14, CPSF3, NMD3, SPAG9, DEGS1, ZNF215, CORIN, NOP14, QSOX1, TMED5, DNAJC9, MAP3K7, RAB21, SLC25A32, SNRPD2, DEK, SLC7A7, ZBTB43, PRDM10, CD164, UTP4, SCARB2, BRCC3,
PAFAH1B2, RABEP1, RNF146, RAP2A, LOXL3, DDHD1, SF3A3, PIP4P2, LARP1, BIRC6, SYNPO2L, TRIM33, PITRM1, PCNX4, SSH3, SEL1L3, GP5, TTC21B, TNIK, TMEM181, RBL1, ICMT, LEO1, ANKFY1, EML4,
DCLK2, CCNT1, ATF6, ACTR8, MTMR4, PYGO1, SPO11, NEDD1, ACTN3, MAPK6, MPP7, SLC7A6, FANCL, DDTL, POFUT1, ZNF850, DNAJB5, MAN1A2, NCOA2, TUBB8B, ANKRD46, CLN6, CDC123, FANK1, E2F6,
CYB5R1, FNIP2, DHX36, PLOD2, PICALM, TRIT1, SLC30A2, DYNC1LI1, RPAP3, TIMM8A, SHISA2, R3HDM2, VPS36, USP9X, TM2D3, COL12A1, RPN2, ABRACL, HELLS, PPARGC1B, RNF149, DAGLA, BPNT2, FBXO34, KLHL42,
MYH16, ROCK2, USP4, SNX16, ABCE1, RRP8, ERLIN2, TUBA4A, ZC3H14, IGFBP5, RAB18, SLC1A3, TMEM161B, PRKCI, CDV3, GUCY1A2, CCDC150, EXOC5, MRS2, CNOT11, SOCS6, VWA7, KLHL21, FSCN1, POLK,
ZXDB, POM121C, DNAJC13, MFAP3, SP6, PBRM1, USP25, SRFBP1, NCAM1, STK35, PROS1, MACROH2A1, OSGIN2, IRAG1, CDCA7, STX3, ERC2, NAP1L5, EIF1AX, MASP1, IMPA1, SIK2, MELTF, EFEMP1, GOLIM4,
NAT10, DCUN1D2, TMEM165, SMC3, PAQR3, BTBD7, USP37, TRIP10, DCAF5, FCGRT, ALG9, ILRUN, CRYZ, DNAJC5, UTP23, HNRNPDL, ACTA1, CISD2, CHEK1, CHD1L, LURAP1, PITPNM3, SLC34A2, TSNAX, DOP1A,
CCDC63, CC2D1B, TP53INP2, STT3B, ABI2, MIER1, UBR5, PDSS1, TASOR2, PYGL, PGBD1, CAB39, ICE1, ST3GAL6, HIF1AN, LGR4, AGL, ZBTB1, TP53BP2, TMEM245, PDCD7, NIPAL4, TMEM170A, GP1BA, RBBP8,
TET1, ARMC8, FASTKD1, RRP12, EFL1, FAM216A, KCNJ8, BTBD1, INTS6, ESCO1, AHNAK2, SCYL2, GXYLT1, RPF2, CEP97, PGK1, TMED7, SMIM13, ADAMTSL5, MOB4, CHD1, MNMIP1, PPFIBP1, CCND2, LDHA,
CSPP1, DDX3X, LINS1, PPP3CC, PARVA, PDGFB, ZFP36L1, GALK1, CCDC86, WFS1, ECM2, FAM133B, WDHD1, SPCS3, CUL1, MTFP1, SGMS2, RICTOR, DNM1L, RCAN2, SRGAP1, PCNX2, EIF4A1, TRAK2, NPR2,
TMEM167B, NR1D1, EIF4A2, AASDH, TMF1, RAPGEF2, CRTAC1, RNF217, JAM3, TMEM184C, SMC5, CSNK2A2, IGF2, CEPT1, PEX3, TCIRG1, MYOM3, SRSF4, POPDC1, CLCN5, GPRC5B, POLR3G, FECH, SIK3, MLH3,
ZNF710, LARP4, TRIP12, SRPK3, TOGARAM2, ARFGEF3, RARRES2, NR4A1, C16orf96, MIB1, ARMC1, PTPN1, GRSF1, ERLIN1, CDK14, MAN2A1, TIMP1, GALNT15, NEU3, CREG1, SYNPR, PPP1R2, DENND4A, AK7, POU4F1,
STARD7, SMARCA5, PPP1R37, APLP1, ENTPD4, LEMD3, SLAIN2, VAMP5, LPIN2, ZFP36L2, TMTC1, MMGT1, VPS45, MAP4, C1GALT1, AK2, PPIL1, RPRD1A, ATP1A2, ITGA7, DNAH1, LANCL2, STAM, RBM18, ARK2N,
TXNDC12, HAUS6, FBXO38, SLC25A21, DIDO1, TAOK1, WDR45B, TCAIM, ZNF644, ZFYVE16, STK39, ASB1, ERRFI1, PIGU, WDR54, FGD6, PRP4K, SEC14L1, CFAP96, CSTF2T, TSPAN12, LARP1B, DDX56, SPEF2, PPP4R3B,
YWHAG, SMG1, SMIM17, PDS5A, TMEM185A, DENND4C, PPP4R2, ADAM17, SLC39A14, SLC2A3, CEP57L1, NHLRC3, CCNB1IP1, ITGA1, MSANTD4, PDCD6IP, PDE1A, RAP1A, VMP1, GLG1, PAM16, LGALS1, RNF138, TMEM184A, TENT2,
ZNF256, NAPG, KLHL18, ERP44, AKAP10, ENO2, DNAJC25, USP15, CYRIB, PPP1CB, CTBS, ALPK3, LRP12, YOD1, ZWILCH, PIGA, SBDS, PTPN11, HRC, FUCA1, VKORC1L1, ACTR3, ZNRF3, UBXN11, DNAJB14,
SPAG4, KRR1, EIF4E, C1QTNF1, EHBP1, POLI, LVRN, EMC1, PTPRB, ETF1, ABRAXAS2, TMX1, RPN1, SHC4, ANK3, CHD7, TANC1, CHSY1, XPO1, RPE, LMBRD2, COL9A2, PDE4D, PDE7A, PFKL,
NAA50, MCM5, PDLIM4, ADAMTS3, ZNF738, CREB1, TCEAL9, TAF5L, DDX18, ATP6V1B2, GLOD4, IFRD1, MAMDC2, DNAH2, ITPRID2, NOTCH2, ZBTB21, IL1RAP, NAA25, SMARCD3, MCM10, CNOT9, CEP250, PMEPA1, ADGRG5,
RGPD8, RND3, NXPH2, RASD2, MCM6, SPTLC3, DPF1, BDP1, MARVELD2, FITM2, COLEC12, ENTPD5, FAM20B, MARVELD1, FUBP1, ZNF117, GRAMD2B, RAB8A, TCERG1, FGFR1, TDG, CCL28, COMMD8, RAB33B, AASDHPPT,
HEG1, LNPK, ACOT9, SLC19A2, CA9, MYRF, OSGIN1, SERPINE1, STBD1, SYTL2, ADAM10, NEMP1, HSFX2, UXT, PERP, GPCPD1, JMJD1C, OLFML2A, KLHL10, C2CD3, SMG7, SEPTIN8, SYNGAP1, PDPK1, ATG2B,
ENPP1, DNAJC8, RABGGTB, EGFL7, ZBTB2, ORAI3, ARL5B, ZDHHC23, ZC3H15, XPO5, SETD5, TRAPPC8, POM121, TMEM123, GLB1, B3GNT2, CIPC, DVL3, E2F3, CELF5, CAPZA2, ADM, CDH24, GSK3B, BCAR1,
LHFPL2, SCARB1, BRIX1, HLA-B, IL13RA1, SYNJ2BP, FGF10, JPT2, ANAPC1, CEP170, UBAC1, MAP4K3, BMPR1A, FAM153A, NSG1, TMED4, MYNN, CDC5L, OR8B8, PCM1, TWSG1, DIPK1C, ACTN2, HPS5, PIK3C3,
VPS54, THOC1, EXTL3, PPP1R12A, ZNG1F, USP13, CNTN1, DIAPH1, PRKAB2, LIFR, SHC1, SS18, MANF, CEP63, RECK, TUBB3, ERLEC1, NUCKS1, RLF, CYP17A1, POLR1B, INHA, VIRMA, COL1A2, FEM1C,
SIRT5, ICOSLG, MCM7, RAB11FIP1, POLG2, DUOX2, TMEM38B, PROCR, ANO7, GGA2, CAPN5, HCCS, DNAJC10, ITLN2, HIF3A, OTUD4, PGAP4, CTSC, NADSYN1, JAK2, TSR1, KLHL28, EPHA3, SELENOM, ANKRD13A,
NARS1, TIAM2, BLOC1S6, MAN2A2, EXOG, WASF3, SHOC2, DARS1, FKBP15, NAMPT, P4HB, SHPRH, SPATS2L, IBA57, ACVR1, ANKRD17, SCAF11, PUM1, PMS1, U2SURP, SLC47A1, MAPK4, SLC35F2, RAB7A, VCL,
RSBN1, SLC16A3, LMTK2, GALNT10, POLR2M, TSC22D2, NUP98, ARRDC4, ZNF320, TUBA8, PCDH20, KCP, CKAP4, ZBTB18, SNX24, MBD4, ALKBH5, TMOD2, ZNF316, CD59, ATP1B1, GRIN2A, SYT13, FSD1L, AJUBA,
CDC25A, ZYG11B, MYLK, FAM120B, RFC4, ZNF44, INSR, EXTL1, FNIP1, RNASE12, ST8SIA2, SLC43A3, PHF20L1, OTUD3, UTS2B, AMACR, PVR, CSRNP1, SLC38A1, ACE2, DNAJC16, PAQR8, RBM8A, CCDC27, TRPM7,
HOMER2, DIRAS2, MLXIP, BEND3, RAD23B, TBL1XR1, GPNMB, ANKRD50, LLPH, UBE3B, RNF14, RAD54B, CHMP2B, POLD3, NCKAP1, CLOCK, ARHGAP45, TM2D1, MTF2, ESRP1, CMTM4, MLYCD, UBR3, GOLGA4, MAP9,
UTP14A, ADO, CDK4, IPO11, CCSER2, SZRD1, UBA5, HEXB, HDIP1, NAA30, SNX14, CPNE3, TRIM24, NIPBL, ABHD12B, MTFR1L, BNIP3, FSTL5, TNFRSF19, POLR1A, HSP90B1, GNL1, TFRC, GPC6, REV1,
DCUN1D4, PTTG1IP, MTRR, ZCCHC2, M6PR, FN1, TRAPPC6B, YBX3, CERK, ANKRD2, EPPK1, SPOCK2, NPPA, NDUFA5, UBE2K, PPM1A, SLC25A40, ART3, FNDC3A, BTBD9, EIF5B, SLC2A12, RFC3, PKN1, USP21,
DMXL2, CIRBP, ADAM9, GREB1L, HS2ST1, B3GALNT1, ERGIC2, CARD16, SLC60A1, LTO1, NUP35, POU5F2, NUP188, FST, IGSF8, CCDC43, UBE2G2, NOP16, USP34, THBS4, ZNG1E, PWWP3B, RAB30, MYL7, FBXO2,
DDX41, PTGFRN, UPP1, ZDHHC20, NUP58, MESD, MAP3K7CL, GTF2H1, MYH10, PDLIM3, SETD3, PDIA6, SKIL, UNC119B, OTUD6B, USP53, HSPA2, METRNL, RSPH3, USP38, C5orf15, RAD17, SLK, CPNE1, HSDL2,
MDGA2, HSPB6, ZNF84, HLA-A, IPPK, CPXM2, SAA2, SH3GLB1, SIKE1, PDLIM2, LOX, TAF1D, LYSMD2, PPTC7, IL6ST, RHOBTB2, AGO2, PRDM2, GSKIP, MYH3, GPAT3, CD109, PLEKHA8, TARS3, ZDHHC17,
ENOPH1, SETDB2, TIPIN, TMEM47, TEX261, BCL11B, DCTN5, MYOZ1, SELENOT, CEMIP2, DPY19L2, CPA4, RUSC1, WDR12, SRSF10, VASN, ICA1L, ATP2B1, YAF2, SPOPL, TNFAIP1, TM9SF3, FSCN2, IGFBP3, ABCF1,
IL17B, XPO6, DUSP3, TTC28, CDC42EP3, BTG3, AMIGO1, SLC35F5, L3HYPDH, SRSF3, SNAPC1, LEMD2, ZNF24, ZNF12, ACBD5, TOMM70, BBX, CDH11, TNFRSF12A, C5orf24, TOPAZ1, TAFA4, DUSP2, JPH1, TTC39A,
SEC24B, EEA1, DNAJB4, ATAD1, SAMTOR, PHACTR2, AKIRIN1, ZNF888, WEE2, CSPG4, EIF4G2, OBI1, CEP290, PPP1R15A, IRS2, FAM13B, IGF2BP1, ITGB1, SEL1L, SFPQ, SUCO, CEP76, LSM14B, AMOTL2, CHPF,
PIGW, KRT18, SMYD5, MTX3, CDC50A, CEP350, CUL5, FAM177A1, TMEM158, PUS7L, SERPINB2, ATP13A3, CEBPZ, GINS1, USP36, EPHA7, NR1D2, UCHL5, ZNF638, HOMER1, B4GALT1, MANEA, ALDOB, MSRB3, FARP2,
SH3GL3, POLR1F, NPAT, DOK7, CRELD1, MFN1, CEP120, FARSB, EDEM1, MRPL46, DSCC1, SPMIP1, RIMOC1, DYRK1A, UBR7, ZNG1A, RC3H2, TMPRSS4, CSPG5, SERBP1, SYNGR3, FERMT2, DNAJC5B, NECTIN3, CXADR,
SLC6A8, RBM17, PRDM7, CCDC88A, LATS2, ARPP19, AHR, SS18L1, DNAJC3, ERO1A, CSDC2, PDS5B, NHLRC1, NRP1, FBXW11, NRIP1, TPI1, ZFP91, OXSR1, NUP205, TGOLN2, ADGRL3, CYB5D1, FHIP1A, FKTN,
TOMM40L, NOC3L, HOGA1, PLK5, PDYN, ARMCX4, GAL3ST3, CHMP4C, TUBGCP5, TMEM9B, SHROOM1, LUC7L2, TMEM223, PPP1R21, PIEZO1, THOC2, PAPPA2, TMEM106B, KPNA3, TMTC3, TMCC1, KIFBP, NOVA1, VPS13A, HSPA5,
MAPK9, XRCC4, TLCD4, SUV39H2, DCAF16, MAP7D3, SMAD7, MLLT6, ATP6V1A, BAG5, TMEM237, GUCY1B1, USP54, DCK, CHML, MYH7, ARHGAP5, METTL2A, ZNF281, SLPI, EGLN1, ZNF592, DIP2B, MIOS, GANAB,
SENP6, CRY2, MYO7B, ELOVL7, IREB2, WWTR1, PAG1, HLA-DRB1, NR3C1, MTRF1L, LIMS2, EIF3J, MPV17, SYNJ2, C6orf163, MAPK1, DICER1, SEPTIN7, SRSF2, SUZ12, LEPROTL1, SLC38A2, SAMD14, CYP2J2, BCL2,
SEC22C, SPON1, SPSB2, USO1, GRPEL2, PMS2, ZNF664, RB1CC1, TMEM43, ERV3-1, IDH3A, SNAPC3, WDR73, PDK3, LMLN, IDS, DDHD2, SYNM, WDR26, PITPNM1, CRISPLD1, ARL8B, UBE2Q1, TWF1, EDEM3,
CTDSPL2, SUSD6, SHLD2, PTK2B, BTN2A1, YWHAZ, ORAI2, PHF20, ZNF827, RAPGEF5, GAPDH, RABGAP1, SORT1, ENDOD1, SESTD1, SNX13, CASQ1, UBA6, FOXJ3, LRRC15, MAK16, TACR2, BAZ1A, FGFR3, USP12,
STAU1, GAL3ST1, DR1, SEC14L3, RDX, RORA, MSH6, SPRY1, RIMKLB, RPS6KA3, ITCH, SMCHD1, THBS1, XYLT2, TMEM40, PIAS2, ADAM28, ATP6V1C1, SACS, RTTN, AP4E1, NUDCD1, ASCC2, FLRT2, DNAJC15,
PELO, MEI4, DCBLD2, SEMA3D, PPP3R1, PATL1, NPPB, ZNF185, TMED9, NRK, HLA-C, REL, KLF10, GMPS, PNPLA8, CAMSAP2, PHF3, TRIM23, ZBTB35, SSR3, SUGT1, FBXO21, TRIM58, N4BP3, NAA15,
FAR2, SRPK2, TBX20, NUDT15, CASP3, ATP11B, PRKACB, CCDC34, CARNMT1, COL6A2, LOXL2, TMX3, GULP1, TCTN3, AMER1, OGFOD1, WSB1, DOK4, TGFBI, CTNNAL1, SEC23A, UXS1, MIMS1, PARP16, PKHD1L1,
USP47, ZBTB10, MAP1LC3A, ZNF586, ZFAND1, EXOC6B, ERC1, SRSF7, MIEF2, TMEM107, ERFL, C21orf91, SLC17A5, ENG, POLR1G, ITGA5, TMEM192, FBLN2, GJC2, PPIG, WBP4, MEF2A, MATN1, AASS, ASXL2,
SRRD, NOTCH2NLB, CSNK1A1, ACER3, PPT1, ANP32E, RALGPS1, CHST10, DIS3L, ANKRD12, HSPB7, DNAJB11, TMEM127, ESF1, TNNC1, MRPL35, USP48, ECPAS, PCNP, UFM1, KIAA0232, P3H2, TOPBP1, PJA2, PRSS23,
NEMF, PER1, ZFAND5, EMSY, MLXIPL, MTPN, NDNF, PDE3A, KITLG, PHTF2, C11orf24, HCFC2, TPR, TMEM248, KHDRBS1, GTF2F2, PDE10A, OXR1, PTEN, TMEM131, SLC25A4, FNDC3B, STK26, PAWR, USP1,
MUSTN1, GCSAML, JAML, PALS1, YME1L1, STRN3, TTC33, ZNG1C, DNAJC21, HNRNPR, AP3M2, LRRC41, RNGTT, MTMR7, PRRC2C, SNX25, RNASEH1, AP1S3, CHD9, UBE3C, SCN3B, GALNT1, LARP4B, PXDN, CCDC47,
FBXO31, CALR, UTP20, SRSF1, P4HA1, TCAF1, TNNT3, MOGAT1, EHD1, PTPRF, AFF4, PTPN21, WDR36, KIF1B, CCDC158, ANKRD52, SPIRE1, DTL, APOA1, TM2D2, HOOK1, CDC42SE2, DHX15, SPECC1L, PUS7,
MCMBP, PAFAH1B1, KMT2E, ADAMTSL4, RO60, RNF139, PROC, MORN4, AZIN1, YY1, P4HA2, ZMYM6, MOXD1, SDC4, PMF1-BGLAP, TUBB, NTN1, ARHGEF6, BRD10, OTUD7B, SLBP, WWP1, FKBP14, MCFD2, ARMCX3,
DFFA, ADGRF5, CCDC3, ARHGEF12, ZFX, ALDH3B2, PRKCA, SMAP2, TUBB2B, ARMCX6, SRRM1, EIF5, CDK18, ZNF544, RBM26, LRCH4, PLEKHA1, ATAD5, FLNC, ITGAD, RRAGD, PCDH7, EFR3A, LNPEP, FAM162A,
PLIN4, MMS22L, GABPB1, SCAF1, GPBP1, NTRK2, GNG12, AGPS, KPNA1, LYSET, POLD1, BCAP29, HSPA13, PRDX4, LIN9, DPP7, SLC6A4, ARID1A, AMPD2, CERS6, DAG1, SYPL2, PAPSS2, HYOU1, CCDC85C,
ERCC8, SACM1L, LAMA1, PAK1IP1, HIGD1A, PTMA, POGLUT3, CNOT12, WDR76, LYN, CFL2, ALDH3A2, RLIM, NEK7, ZNF292, TOP3A, RASAL2, KDM2A, C6orf58, UGGT1, DPCD, SH3BP5, DEGS2, STX12, SLC2A13,
CLIC4, AK4, ENO1, ELOVL4, ID2, CPEB4, DIPK2A, HSF2, FEM1B, IBTK, ZNF337, WASHC4, IGF1R, PDCL3, DHX9, PEDS1, SYNCRIP, ZNF551, ANKRD28, MINDY4, NLE1, MED12L, ECE1, EHBP1L1, TMED10,
SLC1A1, MYH11, RRP15, PAQR7, RRAS2, ATP2C1, CSRNP3, RAB3IP, PPP2CA, SHQ1, NSMCE3, FDX1, PGAM4, SSB, GPR3, FSTL3, PDIA4, PHF10, RPS6KL1, RALGAPA1, TSPAN3, MXRA7, FAM234B, RCBTB2, CACHD1,
CASD1, SMAD9, STK17A, COL5A1, SUPT16H, FZD4, LRP6, FAM169A, GALE, NPNT, HEATR5A, DOCK5, AMPD3, WDR47, RIC1, PDIA3, LOXL4, ODF2L, ZNF367, GOLGA8A, RBAK-RBAKDN, VAPA, ARHGAP29, PSMC3IP, GSPT1,
ABCB10, RANBP6, FER, NUFIP2, CSE1L, COPS2, ZNF770, MAP2K4, TOR1AIP1, MMP24, SFXN1, GPR157, UBE2N, MCM3, HS6ST2, YLPM1, SH3D19, ZNF197, MKLN1, LRCH1, RRAS, TRIM9, PDE8A, ATP1B4, PLA2G12A
